Gene set: CRCGN016_MCF10A.TP53.M_24H:O07
Species: Homo sapiens
Database: Harmonizome dataset Carcinogenome Chemical Perturbation Carcinogenicity Signatures
Description: BRD-K61463582 98.45 um perturbation at 24 h in MCF10A.TP53.M (Carcinogenome)
Set type: small molecule perturbation
Association: gene-small molecule perturbation associations by differential expression of gene following small molecule perturbation
Measurement: gene expression by L1000 assay

Increased expression (292):
TBX2 CADM1 COMP WIF1 COL11A1 CCDC85B TIPARP BET1 GUCY1B1 HSPA1A PROS1 SMNDC1 TRIM8 TTI1 THY1 PTGS2 FGL1 TBK1 RLN2 PDGFRL EGF TAF5 MYLIP NUP153 AIRIM
LSM6 GUCY1A1 ZNF813 SPIN2B TMEM50A COL14A1 TBPL1 HIF1A PARM1 STEEP1 ADAM9 UBQLN2 ZNF75D ACAA1 HAUS3 TIMM8A SPANXB1 GHR ZNF606 ZNF267 C2CD2L DDN HPCA ADGRF5 C5
IL6 FUBP3 ZSCAN16 DDAH1 SMIM40 AGK TOMM34 H2BC21 SOX5 SHCBP1L MAD2L1 WASF3 DPM1 PLAAT4 DSCC1 SMC3 RLF DDX4 E2F2 NCDN PAK1IP1 PHACTR1 NAP1L3 CAMKV BIRC2
PPP1R13B NRGN TMEM109 ASPN TGFB3 LOC102724652 XIAP SETD6 RAB11FIP2 CSGALNACT2 ZNF12 SMAD7 KISS1 ACP5 LARP6 CCNA1 MOK VCAM1 RYR2 NT5C2 TSKS GINS1 TBC1D31 PSMA2 PGK2
SLC1A6 MAGOHB CISD1 COLQ AHR AP3M2 DHRS2 FBXO34 DNMT3A NEO1 HIGD1B NANOS3 FAM8A1 GSAP FAM3C GZMA KCNJ4 NFKBIE ARPP21 MPPED2 SMURF2 MINPP1 GLOD4 KRABD4 SAXO6
EMC10 TDRD12 ZNF587B ZNF329 RNF19B DGKI TERT PRDM14 EVI2A KLHL2 AGAP2 HOXA10-HOXA9 S100PBP PRR14L SPRY1 BMP2K ZNF257 PCDH17 SCN2B FOS LYRM1 OR3A3 TFAM INPP4B KERA
HOXA10 HEY2 JCHAIN INS CABP1 SP2 MSANTD2 ELMO1 SFRP4 GSG1 CD69 HMOX1 ENOPH1 YEATS4 EFHD1 FCF1 WDR3 TIPRL PTN P4HTM ARHGAP9 GNG10 GPR6 TMEM106B KCNA10
DAZL PHYHIP SLC16A8 SLC9A2 SCPEP1 FZD10 CHST1 KIAA1614 NRXN2 IFI27 LDOC1 PAX8 TPO PRLR OMD MMUT GFRA2 ADGRB2 EFCAB6 MRM1 LRRC17 CHMP5 ZNF280B ZNF512B CEP192
HUNK TRPV5 GUCY1A2 RGS16 GOLGA7 TBC1D15 PLA2G12A COL8A2 FKBP6 ZSCAN18 OPRD1 ZMYM1 SLC25A44 B4GALNT1 DGKB APOBR PTGER4 FRZB BRDT CYB5R5 TMEM121 UBE2D1 ESF1 TULP2 TOPORS
TRIM11 VPS41 TCP11 NHERF2 MAGEH1 SAFB2 H1-5 NRIP2 CTBS NUP155 CCT8L2 CDC45 AOAH GPRASP1 CCDC106 PTK7 PIWIL2 LSM5 IL20RA FLCN NECAB2 BICRAL S100A5 ENTPD3 ARC
DRD4 DNAJB14 USP20 NFATC4 CETN3 PARP8 WDR46 DNM3 HSFX2 CNKSR2 BSN RAP1A LIN7B INSL5 GABRA4 CDKN2AIP CHN1 CACNA2D3 PTGER2 GCC2 ACTL8 MROH7 SLC34A1 LY6H PLS1
MAPKAPK5 CHIC2 IFIT2 TMA16 MMP2 MAG MRPS10 KLHL3 ARL4C TRANK1 TRMT13 TWNK TMED5 CALY CMAS FGA RPIA

Decreased expression (310):
KRT14, ANXA2, OXA1L, HMG20B, MRPS7, SLC35B1, ARFIP2, NUP85, POLR2I, TUBA4A, MT2A, PFN1, HSPB1, MRPS16, ETFB, GNAI2, AKT1, PAFAH1B3, NFKBIA, FABP5, STUB1, SDHB, PGAM4, TIMP1, TKT,
TUBB6, RPL8, PLK1, ILK, FPGS, CDC25B, VPS28, GFUS, PLOD3, PUF60, ECH1, SAP30BP, INTS3, JPT1, HSPD1, ATP5PD, VAT1, CCDC86, DDIT4, PSMD2, MRPS2, CAPNS1, TNIP1, ZDHHC24, GPS1,
CAB39, MRPL12, STX10, HGS, TUBB4B, DGAT1, NPLOC4, CD81, GYS1, MRPL58, CARMIL1, HACD3, COX8A, NAP1L4, MRPL23, MVP, GADD45GIP1, PSMD8, UQCR10, FSTL3, WASF2, PPP2R1A, ARL6IP4, ADGRE5, AXIN1,
LOC112694756, RPL18, NIPSNAP1, HSD17B10, CSK, P4HB, SEC61A1, SYNGR2, PHB2, OAZ1, GNB2, TUFM, PLCB3, NHP2, ATP5F1B, ATP5F1A, CDCA4, PSME2, TFG, ORMDL2, ASF1B, CDK4, MAPK3, TMED10, PNKP,
NT5DC2, MZT2B, BLMH, SPAG7, SNF8, CALR, PTOV1, MAPKAP1, PSMB7, MGLL, ADIPOR2, RPL36, NME4, PLIN3, MICALL1, LGALS7B, PRB2, CIRBP, CLPP, ELL2, MGAT4B, RPL27A, EIF5, CTDSP1, AURKB,
WDR83OS, DHRS7, NDUFA9, ABCF3, LRRC59, TFDP1, NME2, POLD4, EIF4H, POLR2E, TLCD3A, TUBB2A, KIF2C, TECR, YIF1A, KRT16, LRP10, PRMT1, FGFBP1, RSAD1, PMF1-BGLAP, SH3D19, CARS2, SELENOW, ITGA5,
ZNF747, PHKA1, ANKLE2, UBC, SLC5A6, ATP5MC3, PCBD1, PABPC1, H3-3B, AP2M1, ATF4, GUK1, COTL1, PCBP1, USF2, RPL30, RPL11, TWF2, COX6B1, PSMB3, PARP1, MT1X, BCKDK, ITPA, SPATA20,
MAP2K2, DCTN4, CD151, RPL4, RPLP2, ATP6V0B, DYNC1H1, LORICRIN, ANXA6, DSG1, ACTG1, ELAVL1, RBM10, NDUFV2, NHERF1, ATP5MC1, PPP1R14B, RPS8, GABARAP, CNN2, CCT3, RPS29, UQCRC1, DUS1L, CLTC,
WDR1, AP2S1, GPX4, GRB2, GSTP1, RPLP0, POTEF, ACTC1, HRAS, ERCC1, ANKZF1, ENO1, RPL19, PIK3R4, PXMP2, LAGE3, HEBP2, ATP5F1D, GPAA1, ZNF384, ACOD1, B4GAT1, KLC1, PMPCA, PSMD1,
CDC20, RPL18A, WDR6, PARVB, COL17A1, BIRC5, RPS13, PER1, HOXB9, CAPN2, TMEM214, RPS2, SRSF2, ST6GALNAC4, LGALS1, MDH1, RPL39, TP53, EDF1, INPPL1, CARM1, NAT9, RPL6, SPRR2B, RPS9,
CDC123, PPP1CA, HOXB7, CCNI, IL36G, RPL32, CDC37, PLP2, PSMB4, SIGIRR, MSN, NDUFB11, RPS19, RPL3, TSPO, SMTN, RPL13A, NOP10, GNPAT, HADHA, SRP14, PSMB1, RALGDS, BLCAP, RPS4X,
PSMB6, SNX17, POPDC3, BAX, ACTN4, NT5C, UBE2S, TPM2, TCTN2, KRT1, TOP6BL, RPS23, AP1S1, PPP1R13L, RPLP1, FKBP5, ATF6, ESYT1, AHNAK2, CCT7, PTBP1, RPS27A, RPL12, RNASEH2A, ARL10,
RTN4, ANAPC5, GMPPA, PCDHB16, DDB2, NR2F6, EIF4A3, GNAS, CASZ1, PRKCD
